Organism: Homo sapiens
Source: Harmonizome dataset Carcinogenome Chemical Perturbation Carcinogenicity Signatures
Set type: small molecule perturbation
Association: gene-small molecule perturbation associations by differential expression of gene following small molecule perturbation
Measurement: gene expression by L1000 assay

Increased expression (40):
PPARG, GPATCH8, MAPKAPK5, BACE2, P4HTM, NUDT9, CNPY3, ADGRE5, MLLT11, E2F2, INPP4B, NOTCH1, PEX11A, IKZF1, CCL2, CDC45, IKBKE, CHN1, DYRK3, VIPR1, HSPA1A, SRC, PLP2, GSTZ1, LOC122526780,
GPAA1, GYG2, PEX6, NVL, SUV39H1, HEBP1, IPO13, EZH2, TTC13, CIDEC, PTPRM, GNRH2, SLC1A6, PLSCR3, SPRED2

Decreased expression (30):
- VAT1 (vesicle amine transport 1)
- CCNB2 (cyclin B2)
- ADI1 (acireductone dioxygenase 1)
- EGF (epidermal growth factor)
- YTHDF1 (YTH N6-methyladenosine RNA binding protein F1)
- CDC25B (cell division cycle 25B)
- CDKN1B (cyclin dependent kinase inhibitor 1B)
- PPP2R3C (protein phosphatase 2 regulatory subunit B''gamma)
- TLCD3A (TLC domain containing 3A)
- KDM3A (lysine demethylase 3A)
- SCAND1 (SCAN domain containing 1)
- LAP3 (leucine aminopeptidase 3)
- GNAS (GNAS complex locus)
- GLOD4 (glyoxalase domain containing 4)
- SLC35F2 (solute carrier family 35 member F2)
- PSMB10 (proteasome 20S subunit beta 10)
- SNX11 (sorting nexin 11)
- OXA1L (OXA1L mitochondrial inner membrane insertase)
- BUB1B (BUB1 mitotic checkpoint serine/threonine kinase B)
- HMGCS1 (3-hydroxy-3-methylglutaryl-CoA synthase 1)
- TRAP1 (TNF receptor associated protein 1)
- MRFAP1L1 (Morf4 family associated protein 1 like 1)
- NR2F6 (nuclear receptor subfamily 2 group F member 6)
- FIS1 (fission, mitochondrial 1)
- NAPSA (napsin A aspartic peptidase)
- RTF2 (replication termination factor 2)
- CYP4F3 (cytochrome P450 family 4 subfamily F member 3)
- MED28 (mediator complex subunit 28)
- PSMG1 (proteasome assembly chaperone 1)
- EHD4 (EH domain containing 4)

Set: CRCGN012_HEPG2_24H:A18
3-chloro-p-toluidine 1.26 um perturbation at 24 h in HEPG2 (Carcinogenome)
